Glasdegib_NCI-H1573
Homo sapiens, Harmonizome dataset Tahoe Therapeutics Tahoe 100M Perturbation Atlas

Glasdegib perturbation in NCI-H1573 cell line (Tahoe Therapeutics)

Set type: drug perturbation
Association: gene-drug perturbation associations by differential expression of gene following drug perturbation
Measurement: gene expression by RNA-seq

Increased expression (100):
- EGFR (epidermal growth factor receptor)
- LAMC2 (laminin subunit gamma 2)
- TBC1D22A (TBC1 domain family member 22A)
- CAMTA1 (calmodulin binding transcription activator 1)
- FAM13A (family with sequence similarity 13 member A)
- ZC3H11A (zinc finger CCCH-type containing 11A)
- NGLY1 (N-glycanase 1)
- ANKRD10 (ankyrin repeat domain 10)
- PRRC2C (proline rich coiled-coil 2C)
- SMAD3 (SMAD family member 3)
- KCNMA1 (potassium calcium-activated channel subfamily M alpha 1)
- OGA (O-GlcNAcase)
- PPP6R3 (protein phosphatase 6 regulatory subunit 3)
- STAT1 (signal transducer and activator of transcription 1)
- PITPNC1 (phosphatidylinositol transfer protein cytoplasmic 1)
- RUNX1 (RUNX family transcription factor 1)
- BZW1 (basic leucine zipper and W2 domains 1)
- SAMD4A (sterile alpha motif domain containing 4A)
- ITGA2 (integrin subunit alpha 2)
- TOP1 (DNA topoisomerase I)
- GCLC (glutamate-cysteine ligase catalytic subunit)
- KANSL1 (KAT8 regulatory NSL complex subunit 1)
- PPFIA1 (PPFI scaffold protein A1)
- SLTM (SAFB like transcription modulator)
- PGK1 (phosphoglycerate kinase 1)
- YEATS2 (YEATS domain containing 2)
- CAPZA2 (capping actin protein of muscle Z-line subunit alpha 2)
- SHANK2 (SH3 and multiple ankyrin repeat domains 2)
- ZNF292 (zinc finger protein 292)
- LAMB3 (laminin subunit beta 3)
- MYH9 (myosin heavy chain 9)
- SEMA4B (semaphorin 4B)
- USP34 (ubiquitin specific peptidase 34)
- ARFGEF2 (ARF guanine nucleotide exchange factor 2)
- AHNAK (AHNAK nucleoprotein)
- PRELID2 (PRELI domain containing 2)
- ERRFI1 (ERBB receptor feedback inhibitor 1)
- ATP13A3 (ATPase 13A3)
- BACE2 (beta-secretase 2)
- ANKRD12 (ankyrin repeat domain 12)
- OGT (O-linked N-acetylglucosamine (GlcNAc) transferase)
- CDCP1 (CUB domain containing protein 1)
- CSNK1A1 (casein kinase 1 alpha 1)
- EIF4B (eukaryotic translation initiation factor 4B)
- HNRNPU (heterogeneous nuclear ribonucleoprotein U)
- ARGLU1 (arginine and glutamate rich 1)
- WDR26 (WD repeat domain 26)
- MARF1 (meiosis regulator and mRNA stability factor 1)
- PPP2R2C (protein phosphatase 2 regulatory subunit Bgamma)
- MKI67 (marker of proliferation Ki-67)
- RICTOR (RPTOR independent companion of MTOR complex 2)
- FNIP1 (folliculin interacting protein 1)
- BIRC6 (baculoviral IAP repeat containing 6)
- DOCK1 (dedicator of cytokinesis 1)
- GIGYF2 (GRB10 interacting GYF protein 2)
- BRWD3 (bromodomain and WD repeat domain containing 3)
- ANKRD11 (ankyrin repeat domain 11)
- ZFC3H1 (zinc finger C3H1-type containing)
- GPATCH2L (G-patch domain containing 2 like)
- MATR3 (matrin 3)
- CTTN (cortactin)
- PJA2 (praja ring finger ubiquitin ligase 2)
- RNF169 (ring finger protein 169)
- VOPP1 (VOPP1 WW domain binding protein)
- CEMIP (cell migration inducing hyaluronidase 1)
- HSP90AB1 (heat shock protein 90 alpha family class B member 1)
- MARK3 (microtubule affinity regulating kinase 3)
- RASA2 (RAS p21 protein activator 2)
- LUC7L3 (LUC7 like 3 pre-mRNA splicing factor)
- PLEC (plectin)
- ARHGAP21 (Rho GTPase activating protein 21)
- SOD2 (superoxide dismutase 2)
- KLC1 (kinesin light chain 1)
- SRRM2 (serine/arginine repetitive matrix 2)
- ZNF638 (zinc finger protein 638)
- TAF1D (TATA-box binding protein associated factor, RNA polymerase I subunit D)
- GRAMD1B (GRAM domain containing 1B)
- UBE2O (ubiquitin conjugating enzyme E2 O)
- PUM2 (pumilio RNA binding family member 2)
- GPAT3 (glycerol-3-phosphate acyltransferase 3)
- NCKAP1 (NCK associated protein 1)
- TPTEP2-CSNK1E (TPTEP2-CSNK1E readthrough)
- USP9X (ubiquitin specific peptidase 9 X-linked)
- PPFIBP1 (PPFIB scaffold protein 1)
- EIF3A (eukaryotic translation initiation factor 3 subunit A)
- DYNC1H1 (dynein cytoplasmic 1 heavy chain 1)
- TXNRD1 (thioredoxin reductase 1)
- CAB39 (calcium binding protein 39)
- RBM26 (RNA binding motif protein 26)
- CYP24A1 (cytochrome P450 family 24 subfamily A member 1)
- NDE1 (nudE neurodevelopment protein 1)
- ASPH (aspartate beta-hydroxylase)
- AGFG1 (ArfGAP with FG repeats 1)
- THOC2 (THO complex subunit 2)
- PTPRJ (protein tyrosine phosphatase receptor type J)
- ANO6 (anoctamin 6)
- SEPTIN2 (septin 2)
- DMTF1 (cyclin D binding myb like transcription factor 1)
- ADAR (adenosine deaminase RNA specific)
- UBR4 (ubiquitin protein ligase E3 component n-recognin 4)

Decreased expression (100):
GAPDH FTH1 TMSB10 ERO1A EGR1 FTL LOC112694756 SEMA3C ARIH1 PKM CD55 P4HB NDRG1 HSP90B1 RPLP1 INTS6 SEC61G ANXA2 S100A10 PTMA ACTG1 PABPC1 ATP2B1 CST3 IGFBP3
LDHA RAB7A BRD2 ANKRD37 RPL35A PHLDB2 MORF4L2 UBC PHLDA1 VMP1 NABP1 NFKBIA FNDC3B MT2A NSUN6 FOSB HMGA1 CXCL8 TJP1 B2M ABL2 PDLIM5 EMP1 BLZF1 SPAG9
AREG PFN1 RPL8 ZSWIM6 WASF2 LRP1B MYO1E FOS CDK2AP2 LOC102724023 MCL1 ELF3 S100A11 VCL HILPDA CEACAM5 S100P SLC7A11 RBPJ CAV1 ANXA1 GNPDA1 PDE8A NFKBIZ CYSTM1
SLC38A1 RPLP0 CPE NFKB1 SLC38A2 IGFBP5 NR4A1 POTEF ENO2 CALR HMGCS1 RPL19 RPL28 PIK3R3 MAP1LC3B RPL12 H1-0 FBXO11 PTPRM PER2 MAGT1 SRGAP1 SCEL EZR MT1X
